Organism: Homo sapiens
Source: Harmonizome dataset Tahoe Therapeutics Tahoe 100M Perturbation Atlas
Set type: drug perturbation
Association: gene-drug perturbation associations by differential expression of gene following drug perturbation
Measurement: gene expression by RNA-seq

Increased expression (100):
- HSP90B1 (heat shock protein 90 beta family member 1)
- PABPC1 (poly(A) binding protein cytoplasmic 1)
- ITGA2 (integrin subunit alpha 2)
- SAMD4A (sterile alpha motif domain containing 4A)
- HSPA5 (heat shock protein family A (Hsp70) member 5)
- EXT1 (exostosin glycosyltransferase 1)
- CANX (calnexin)
- HSP90AA1 (heat shock protein 90 alpha family class A member 1)
- HNRNPA2B1 (heterogeneous nuclear ribonucleoprotein A2/B1)
- ABL2 (ABL proto-oncogene 2, non-receptor tyrosine kinase)
- HSP90AB1 (heat shock protein 90 alpha family class B member 1)
- TPT1 (tumor protein, translationally-controlled 1)
- ZSWIM6 (zinc finger SWIM-type containing 6)
- PTK2 (protein tyrosine kinase 2)
- LAMC2 (laminin subunit gamma 2)
- LAMB3 (laminin subunit beta 3)
- HNRNPH1 (heterogeneous nuclear ribonucleoprotein H1)
- SQSTM1 (sequestosome 1)
- MYO6 (myosin VI)
- GRB10 (growth factor receptor bound protein 10)
- LIMCH1 (LIM and calponin homology domains 1)
- ARRDC3 (arrestin domain containing 3)
- SMURF1 (SMAD specific E3 ubiquitin protein ligase 1)
- FBXO32 (F-box protein 32)
- FHIP1A (FHF complex subunit HOOK interacting protein 1A)
- RCOR1 (REST corepressor 1)
- CALR (calreticulin)
- MACC1 (MET transcriptional regulator MACC1)
- RBM39 (RNA binding motif protein 39)
- FNDC3B (fibronectin type III domain containing 3B)
- ABTB2 (ankyrin repeat and BTB domain containing 2)
- GOLGA4 (golgin A4)
- BLZF1 (basic leucine zipper nuclear factor 1)
- ARIH1 (ariadne RBR E3 ubiquitin protein ligase 1)
- APLP2 (amyloid beta precursor like protein 2)
- MYO1E (myosin IE)
- HNRNPA1 (heterogeneous nuclear ribonucleoprotein A1)
- TPM3 (tropomyosin 3)
- HNRNPU (heterogeneous nuclear ribonucleoprotein U)
- NAV2 (neuron navigator 2)
- LPP (LIM domain containing preferred translocation partner in lipoma)
- MACF1 (microtubule actin crosslinking factor 1)
- SMAD3 (SMAD family member 3)
- TMF1 (TATA element modulatory factor 1)
- GOLGB1 (golgin B1)
- GFPT1 (glutamine--fructose-6-phosphate transaminase 1)
- UBR5 (ubiquitin protein ligase E3 component n-recognin 5)
- EFNA5 (ephrin A5)
- PPARD (peroxisome proliferator activated receptor delta)
- GBE1 (1,4-alpha-glucan branching enzyme 1)
- ELL2 (elongation factor for RNA polymerase II 2)
- PLOD2 (procollagen-lysine,2-oxoglutarate 5-dioxygenase 2)
- MDM2 (MDM2 proto-oncogene)
- SEC31A (SEC31 homolog A, COPII component)
- RAB11FIP1 (RAB11 family interacting protein 1)
- SPAG9 (sperm associated antigen 9)
- FNIP1 (folliculin interacting protein 1)
- SFPQ (splicing factor proline and glutamine rich)
- PPP1R15A (protein phosphatase 1 regulatory subunit 15A)
- FAM13A (family with sequence similarity 13 member A)
- MYH9 (myosin heavy chain 9)
- NUFIP2 (nuclear FMR1 interacting protein 2)
- BAZ1A (bromodomain adjacent to zinc finger domain 1A)
- RABGEF1 (RAB guanine nucleotide exchange factor 1)
- RBM25 (RNA binding motif protein 25)
- NPM1 (nucleophosmin 1)
- ADM (adrenomedullin)
- VCL (vinculin)
- YTHDC1 (YTH N6-methyladenosine RNA binding protein C1)
- UBE2H (ubiquitin conjugating enzyme E2 H)
- MCL1 (MCL1 apoptosis regulator, BCL2 family member)
- BRD2 (bromodomain containing 2)
- PRRC2C (proline rich coiled-coil 2C)
- VGLL3 (vestigial like family member 3)
- HUWE1 (HECT, UBA and WWE domain containing E3 ubiquitin protein ligase 1)
- TRIO (trio Rho guanine nucleotide exchange factor)
- EIF1 (eukaryotic translation initiation factor 1)
- SPSB1 (splA/ryanodine receptor domain and SOCS box containing 1)
- PCBP2 (poly(rC) binding protein 2)
- DUSP10 (dual specificity phosphatase 10)
- VMP1 (vacuole membrane protein 1)
- ATP1B1 (ATPase Na+/K+ transporting subunit beta 1)
- AFF1 (ALF transcription elongation factor 1)
- HSPA8 (heat shock protein family A (Hsp70) member 8)
- BBX (BBX high mobility group box domain containing)
- PGBD5 (piggyBac transposable element derived 5)
- TNFRSF10D (TNF receptor superfamily member 10d)
- RND3 (Rho family GTPase 3)
- ANKHD1 (ankyrin repeat and KH domain containing 1)
- DSCAM (DS cell adhesion molecule)
- POLR2A (RNA polymerase II subunit A)
- AKAP13 (A-kinase anchoring protein 13)
- CTNND1 (catenin delta 1)
- HNRNPC (heterogeneous nuclear ribonucleoprotein C)
- TTC3 (tetratricopeptide repeat domain 3)
- KDM2A (lysine demethylase 2A)
- IFRD1 (interferon related developmental regulator 1)
- NDRG1 (N-myc downstream regulated 1)
- DNAJC5 (DnaJ heat shock protein family (Hsp40) member C5)
- RAB7A (RAB7A, member RAS oncogene family)

Decreased expression (100):
FN1, TMSB10, GAPDH, POTEF, S100A6, HMGA1, KRT7, S100A10, RPLP1, FTL, ERRFI1, CCND1, TOP1, LOC112694756, PKM, CTSD, RPL32, RPL34, RNF145, MAL2, FTH1, RPL23, LDHA, RHOA, PPDPF,
UBC, RPL4, GPRC5A, GNAS, SLC38A1, AREG, KRT8, MSMO1, FAM3C, TKT, TMEM123, MT2A, SACK1A, RACK1, RPS5, TOP2A, RPL19, RPL28, RPS23, NFKBIA, RPS24, LMAN1, MBNL1, FAM162A, IFI27,
NPC2, PLAU, GPX4, RPL30, YWHAZ, EREG, RPS6, ZFP36L1, LY6E, ARF1, TUBA1B, RPS19, GARS1, SFTPA1, MUC1, SH3BGRL3, SSBP2, CBX3, GPX1, HSPB1, DSTN, TUBB, NDFIP1, F3, RBPJ,
S100A11, IFITM3, TAPBP, RPL27A, PTP4A2, SCEL, MDK, MBOAT2, RPS4X, MATR3, CEACAM6, CAPN2, BHLHE40, FUT8, HIF1A, NME2, TPI1, RPLP2, ECT2, RPS15, ARHGAP29, KLHL5, TRAM1, PHLDB2, RPL31

Gene list: Quinestrol_NCI-H2347
Quinestrol perturbation in NCI-H2347 cell line (Tahoe Therapeutics)
